# CPC004 HCC515 24H-rosuvastatin calcium-10.0

Organism: Homo sapiens
Source: Enrichr library LINCS L1000 Chem Pert
Set type: genes differentially expressed after treatment with a drug or compound
Resource: https://clue.io/

Up-regulated or higher (69):
EDA2R, CACNG5, FGF14, LHCGR, WIPF2, INPP5B, ZNF839, ATP7A, ADAM28, DUT, FBXO9, HEMK1, B4GALT3, KHSRP, IL16, PKLR, LSM14A, CHML, CLSTN3, HSPA13, HDGFL3, WSB2, TRIM13, HMGXB4, STK39,
ALDH18A1, KCNQ1, SPDEF, ARMH3, AGO2, FAM184A, WNT7A, CCNC, DNAJA2, CDK13, BLK, BTBD2, ESM1, FBXO24, WASHC3, GLP2R, ATP2B1, TM4SF1, SOX11, C1QA, IFT81, CCHCR1, TRPM3, GINS2, CEP135,
BCAP29, REEP4, ADRA1A, BCL6, DYRK1B, KCNK7, BAIAP3, NPEPL1, IGSF3, ITCH, ATXN10, ACOX3, RAP1GAP, COPZ2, GABBR2, APEH, LOC440434, CERS4, CYTH1

Down-regulated or lower (79):
- SH3BP5 (SH3 domain binding protein 5)
- ANKRD49 (ankyrin repeat domain 49)
- DHRS9 (dehydrogenase/reductase 9)
- ACTL7A (actin like 7A)
- ENSA (endosulfine alpha)
- CDK17 (cyclin dependent kinase 17)
- PXN (paxillin)
- XBP1 (X-box binding protein 1)
- ATP6V1D (ATPase H+ transporting V1 subunit D)
- FBXW4P1 (F-box and WD repeat domain containing 4 pseudogene 1)
- ADCY2 (adenylate cyclase 2)
- RAD9A (RAD9 checkpoint clamp component A)
- SLC37A4 (solute carrier family 37 member 4)
- GNA11 (G protein subunit alpha 11)
- TFAP2A (transcription factor AP-2 alpha)
- CHRNA4 (cholinergic receptor nicotinic alpha 4 subunit)
- H2AC8 (H2A clustered histone 8)
- CCL5 (C-C motif chemokine ligand 5)
- PRPF18 (pre-mRNA processing factor 18)
- LINC01565 (long independently transcribed non-coding RNA 1565)
- FOLH1 (folate hydrolase 1)
- PPWD1 (peptidylprolyl isomerase domain and WD repeat containing 1)
- WASF3 (WASP family member 3)
- EHMT1 (euchromatic histone lysine methyltransferase 1)
- ZNF443 (zinc finger protein 443)
- APOE (apolipoprotein E)
- GYG2 (glycogenin 2)
- ARL1 (ARF like GTPase 1)
- SNHG20 (small nucleolar RNA host gene 20)
- ARHGAP26 (Rho GTPase activating protein 26)
- RPAIN (RPA interacting protein)
- EED (embryonic ectoderm development)
- POP4 (POP4 ribonuclease P/MRP subunit)
- CD55 (CD55 molecule (Cromer blood group))
- IER3IP1 (immediate early response 3 interacting protein 1)
- KIR3DL1 (killer cell immunoglobulin like receptor, three Ig domains and long cytoplasmic tail 1)
- ACTL8 (actin like 8)
- BCLAF1 (BCL2 associated transcription factor 1)
- PTPN21 (protein tyrosine phosphatase non-receptor type 21)
- CYP3A43 (cytochrome P450 family 3 subfamily A member 43)
- ABCC8 (ATP binding cassette subfamily C member 8)
- GUCY1A2 (guanylate cyclase 1 soluble subunit alpha 2)
- CEP68 (centrosomal protein 68)
- AASS (aminoadipate-semialdehyde synthase)
- MYO1F (myosin IF)
- ADAM23 (ADAM metallopeptidase domain 23)
- CHD8 (chromodomain helicase DNA binding protein 8)
- DPT (dermatopontin)
- ADGRA2 (adhesion G protein-coupled receptor A2)
- PIGB (phosphatidylinositol glycan anchor biosynthesis class B)
- ALOX12 (arachidonate 12-lipoxygenase, 12S type)
- CDKN2D (cyclin dependent kinase inhibitor 2D)
- ZNF512B (zinc finger protein 512B)
- CLU (clusterin)
- NOX4 (NADPH oxidase 4)
- PUF60 (poly(U) binding splicing factor 60)
- ULK2 (unc-51 like autophagy activating kinase 2)
- CACNA1I (calcium voltage-gated channel subunit alpha1 I)
- BDH2 (3-hydroxybutyrate dehydrogenase 2)
- GOLGA2 (golgin A2)
- HLA-DMA (major histocompatibility complex, class II, DM alpha)
- ABCC6 (ATP binding cassette subfamily C member 6)
- DKFZP434A062 (uncharacterized LOC26102)
- TGFB2 (transforming growth factor beta 2)
- CPNE6 (copine 6)
- DDX27 (DEAD-box helicase 27)
- MIA2 (MIA SH3 domain ER export factor 2)
- CALU (calumenin)
- LINC00574 (long independently transcribed non-coding RNA 574)
- ARFGAP1 (ARF GTPase activating protein 1)
- AMD1 (adenosylmethionine decarboxylase 1)
- AGK (acylglycerol kinase)
- ANKRD2 (ankyrin repeat domain 2)
- COL10A1 (collagen type X alpha 1 chain)
- SPDL1 (spindle apparatus coiled-coil protein 1)
- GABRG2 (gamma-aminobutyric acid type A receptor subunit gamma2)
- ADCK2 (aarF domain containing kinase 2)
- GPLD1 (glycosylphosphatidylinositol specific phospholipase D1)
- CLINT1 (clathrin interactor 1)
